Organism: Homo sapiens
Source: Harmonizome dataset CM4AI KOLF21J CRISPRi Gene Perturbation Atlas
Set type: gene perturbation
Association: gene-gene perturbation associations by differential expression of gene A following perturbation of gene B
Measurement: gene expression by RNA-seq

Increased expression (209):
CASP4 CLCNKA ADAMTSL5 CACNA2D4 GALNT15 IL16 PPEF2 EPX CNTF FOSB PLEKHG1 SLC6A13 SMOC1 PLCZ1 ACOT12 PSCA CRYGB CLUL1 NLRP14 PROZ CNDP1 LOC105378220 CD300A SLC25A45 GSTM5
ABCA4 KCNG2 CDKN2B MRPL53 HORMAD2 PKP1 TNNI2 FSCN2 ADH1A PCDH8 PTGER1 GMFG MS4A15 B3GALT2 EDDM3A AVPR2 FABP12 HEPHL1 NRROS SHCBP1L GYPB GABRA1 OPRL1 PCDHB6 RAX
ZAR1 RHCG SRGN SLC2A5 RSPH4A MYZAP C1QTNF9B SMIM39 GBP3 SLC7A13 CIMIP7 ZNF593OS OR52P1 POU2AF2 H2BW2 ATP5MGL WDR97 CLXN GATA1 GPR85 SYCP1 PLVAP RNF17 INHBC SLC5A1
ZNF492 SLC26A4 TMEM176A RAB44 PTGDR2 OR10AG1 PABPC1L2A SBSN CCR8 TBX3 ULBP1 KCNG4 CCR6 LY6S GABRR2 GOLGA6A TPPP2 ZNF750 CAMK2A KLF1 NANOGNB PRSS38 LYZ SHOX2 KCNK4
PALMD CD177 ADAM7 ITGA8 ANKRD55 ENTPD3 PCDHGA4 MAB21L2 WNT7B SERPINA5 DUSP8 TRADD ASTL F2RL2 C10orf71 CALR3 CCDC27 DCN CALML6 ECM1 ICAM5 GPR150 ETV3L ICAM4 MS4A8
SMPD1 AREG GOLGA8R CCDC87 CFP ITGAM LPA LOXL4 ANGPTL5 MYH7B ADGRF5 OR11G2 RGR CARD6 CYP3A43 LPAR5 RBCK1 ELAVL3 SLC2A7 RSL1D1 GPRASP3 FBXO15 MRPL11 MFSD8 GPAT3
MB21D2 TAFA5 GLS2 MANBA RNF43 GRHL2 MCRS1 AP3B2 PGM2 OCM SYTL4 PLPP4 CDK11A FGFR1OP2 NSD3 LVRN ZNF649 HSPA1L GFRA3 LAMB1 SLC44A1 MSANTD7 PTPRT ORC6 B9D1
SMC1A AKAP1 ZNF345 PRB2 ANKRD53 DDX41 C1orf53 CLCF1 TOGARAM2 LTC4S FDXACB1 MAMDC4 MFN2 TSPAN12 COMMD7 YIPF1 STAT1 BTAF1 TOX4 CIAO2B SULT1A1 CDK13 EMC7 APOBEC2 SLC35E2B
ZCCHC10 PTGES2 MRPL19 SLC52A3 KYAT1 GNL3L GRPEL1 TMEM144 UBE2E1

Decreased expression (100):
- GPR20 (G protein-coupled receptor 20)
- SIAE (sialic acid acetylesterase)
- CFAP100 (cilia and flagella associated protein 100)
- ASB14 (ankyrin repeat and SOCS box containing 14)
- DNAJC5G (DnaJ heat shock protein family (Hsp40) member C5 gamma)
- ABI3BP (ABI family member 3 binding protein)
- SPMAP2L (sperm microtubule associated protein 2 like)
- P2RY8 (P2Y receptor family member 8)
- STARD5 (StAR related lipid transfer domain containing 5)
- ANKRD33 (ankyrin repeat domain 33)
- CLPB (ClpB family mitochondrial disaggregase)
- DES (desmin)
- G0S2 (G0/G1 switch 2)
- CDH9 (cadherin 9)
- MS4A12 (membrane spanning 4-domains A12)
- GUCY2F (guanylate cyclase 2F, retinal)
- SYCP3 (synaptonemal complex protein 3)
- SH2D6 (SH2 domain containing 6)
- GLUD2 (glutamate dehydrogenase 2)
- AKR1C2 (aldo-keto reductase family 1 member C2)
- SPON2 (spondin 2)
- SLC10A4 (solute carrier family 10 member 4)
- RNASEL (ribonuclease L)
- KAT2B (lysine acetyltransferase 2B)
- R3HDM1 (R3H domain containing 1)
- PCDHB12 (protocadherin beta 12)
- NPNT (nephronectin)
- TMEM31 (transmembrane protein 31)
- OTOP2 (otopetrin 2)
- TRIM45 (tripartite motif containing 45)
- NFIX (nuclear factor I X)
- TMPRSS5 (transmembrane serine protease 5)
- RIN1 (Ras and Rab interactor 1)
- FIBIN (fin bud initiation factor homolog)
- CIMAP2 (ciliary microtubule associated protein 2)
- IL21R (interleukin 21 receptor)
- C11orf91 (chromosome 11 open reading frame 91)
- ZNF703 (zinc finger protein 703)
- NHLRC4 (NHL repeat containing 4)
- DNAH10 (dynein axonemal heavy chain 10)
- GARIN1A (golgi associated RAB2 interactor 1A)
- IGFBP7 (insulin like growth factor binding protein 7)
- SYNE1 (spectrin repeat containing nuclear envelope protein 1)
- ZNG1C (Zn regulated GTPase metalloprotein activator 1C)
- DPY30 (dpy-30 histone methyltransferase complex regulatory subunit)
- NUTF2 (nuclear transport factor 2)
- MRPS33 (mitochondrial ribosomal protein S33)
- CSGALNACT1 (chondroitin sulfate N-acetylgalactosaminyltransferase 1)
- RELT (RELT TNF receptor)
- TRPM3 (transient receptor potential cation channel subfamily M member 3)
- CA3 (carbonic anhydrase 3)
- SPTBN1 (spectrin beta, non-erythrocytic 1)
- GCFC2 (GC-rich sequence DNA-binding factor 2)
- NEIL1 (nei like DNA glycosylase 1)
- KLF16 (KLF transcription factor 16)
- GPHA2 (glycoprotein hormone subunit alpha 2)
- MSR1 (macrophage scavenger receptor 1)
- C22orf23 (chromosome 22 open reading frame 23)
- TSEN54 (tRNA splicing endonuclease subunit 54)
- ZSCAN9 (zinc finger and SCAN domain containing 9)
- PCDHB3 (protocadherin beta 3)
- MUC19 (mucin 19, oligomeric (gene/pseudogene))
- ALDH4A1 (aldehyde dehydrogenase 4 family member A1)
- CCDC157 (coiled-coil domain containing 157)
- KIFC3 (kinesin family member C3)
- UAP1L1 (UDP-N-acetylglucosamine pyrophosphorylase 1 like 1)
- CORT (cortistatin)
- IVD (isovaleryl-CoA dehydrogenase)
- NME5 (NME/NM23 family member 5)
- SFRP4 (secreted frizzled related protein 4)
- BTK (Bruton tyrosine kinase)
- NAIF1 (nuclear apoptosis inducing factor 1)
- NCF2 (neutrophil cytosolic factor 2)
- RPS21-DT (RPS21 divergent transcript)
- FAM13A (family with sequence similarity 13 member A)
- WDR12 (WD repeat domain 12)
- REEP3 (receptor accessory protein 3)
- CD151 (CD151 molecule (Raph blood group))
- ADSS1 (adenylosuccinate synthase 1)
- SSR3 (signal sequence receptor subunit 3)
- DCTN4 (dynactin subunit 4)
- TMEM150A (transmembrane protein 150A)
- NDUFV3 (NADH:ubiquinone oxidoreductase subunit V3)
- ATXN2L (ataxin 2 like)
- BGLAP (bone gamma-carboxyglutamate protein)
- PEX19 (peroxisomal biogenesis factor 19)
- NDUFB10 (NADH:ubiquinone oxidoreductase subunit B10)
- AP1AR (adaptor related protein complex 1 associated regulatory protein)
- NEURL2 (neuralized E3 ubiquitin protein ligase 2)
- GALNT4 (polypeptide N-acetylgalactosaminyltransferase 4)
- NGLY1 (N-glycanase 1)
- YWHAZ (tyrosine 3-monooxygenase/tryptophan 5-monooxygenase activation protein zeta)
- C12orf56 (chromosome 12 open reading frame 56)
- SDHC (succinate dehydrogenase complex subunit C)
- RPS19BP1 (ribosomal protein S19 binding protein 1)
- SAMHD1 (SAM and HD domain containing deoxynucleoside triphosphate triphosphohydrolase 1)
- ETFA (electron transfer flavoprotein subunit alpha)
- CELSR3 (cadherin EGF LAG seven-pass G-type receptor 3)
- FTCDNL1 (formiminotransferase cyclodeaminase N-terminal like)
- RETREG2 (reticulophagy regulator family member 2)

Gene list: RNASE11
ribonuclease, RNase A family, 11 (non-active).  (NCBI Entrez Gene Database, 122651)
